A549 QUISINOSTAT 10NM 72H
Homo sapiens, Enrichr library Sciplex Drug Perturbation Signatures 2025

Set type: genes differentially expressed after treatment with a drug or compound
Resource: https://jaspar.elixir.no/

Up-regulated or higher (500):
AAK1, ABHD2, ABI2, ACTR2, ACYP2, ADAMTS6, ADGRG6, AFTPH, AGTPBP1, AKR1B1, AKT3, ALCAM, ANKRD27, AP1S3, APBB2, APLP2, APP, ARF4, ARHGAP12, ARHGAP26, ARHGAP32, ARID4A, ARID4B, ARID5B, ARIH1,
ARL15, ARMC9, ARPC2, ATP2B1, ATP6AP2, ATP6V1D, AUTS2, BBS9, BDNF, BICD1, BIRC3, BLTP1, BLVRB, BMERB1, BMPR2, BORCS5, BRWD1, BSG, CA8, CACNA2D3, CADM1, CADM2, CALM1, CALR, CALU,
CAMK1D, CAMKMT, CASK, CAVIN1, CCDC6, CCDC88A, CCNT1, CCNYL1, CCT3, CD151, CD46, CD55, CD81, CDC42BPA, CDC50A, CDK6, CEMIP2, CEP290, CFAP44, CHD7, CHGB, CHORDC1, CHRM3, CHST11, CHSY3,
CLIP4, CLU, CMSS1, CMTM8, CNKSR3, COA1, COG5, COL4A5, COPA, COX6A1, CPEB3, CPEB4, CPM, CPNE4, CPNE8, CRIM1, CSNK1A1, CSTPP1, CTSB, CTSD, CUX1, CXADR, CYFIP2, CYP24A1, CYTH1,
DAAM1, DACH2, DCBLD2, DENND4A, DENND4C, DNAH14, DNAH7, DNAJC1, DNAJC22, DNER, DNM3, DOCK3, DOCK4, DOCK5, DPYD, DST, DTNA, DYM, EDA, EEA1, EGFR, EGR1, EIF4EBP2, EIF5B, ELL2,
EML6, ENAH, ENOX1, ENSA, ENTREP2, EPAS1, EPN2, ERBB4, ERC2, EVI5, EXOC6B, EXT1, F5, FAM13B, FAM81A, FAU, FBN2, FBXL20, FBXL7, FBXO11, FBXO21, FBXO32, FBXO33, FGD6, FHIT,
FLRT3, FMN1, FNDC3B, FOS, FOXO1, FOXP1, FRMD5, FSTL4, FUT8, FYN, GABRB3, GALNT1, GALNT15, GALNT18, GDA, GDE1, GDPD1, GGCX, GMCL1, GNPTAB, GNS, GOLGA8B, GOLGB1, GPATCH2L, GPHN,
GPRC5A, GRB2, GRN, GSK3B, GSPT1, GSTP1, H3-3B, HADHA, HDLBP, HECTD4, HERC1, HLTF, HM13, HOMER2, HS2ST1, HSP90B1, HSPA5, IGF1R, IGF2BP2, IGF2R, IL1RAPL1, IRAK2, ITGAV, ITGB1, ITM2B,
ITPR2, ITPRID2, ITSN2, KANTR, KAZN, KCNH7, KCNQ3, KDM5B, KIAA0319L, KIAA1958, KIDINS220, KIF1A, KIF3B, KIF5C, KLHL29, KMT2C, KTN1, KYAT1, LAMC1, LAMP1, LCOR, LIMCH1, LINGO2, LIPH, LONRF2,
LOXL2, LRRC49, LSAMP, LYST, MACF1, MACROD2, MAGT1, MAML2, MAML3, MAP1B, MAP2K5, MAP3K14, MAPT, MARCKS, MAVS, MBNL1, MBOAT7, MED12L, MEGF8, METAP2, MFGE8, MGAT5, MIDEAS, MKLN1, MLEC,
MMAB, MNAT1, MPP2, MPP7, MTDH, MTR, MYCBP2, MYH9, MYO1E, MYO9A, N4BP2L2, NALF1, NBEA, NCAM1, NCEH1, NCKAP5, NCOA7, NDUFS1, NEBL, NECTIN3, NHS, NKD1, NR3C1, NR4A1, NR4A3,
NR6A1, NRCAM, NRG1, NRIP1, NRXN3, NSMCE2, NTN4, NUFIP2, OS9, OSBPL8, OTUD7A, PALLD, PARD3, PARD3B, PBX1, PCBP3, PCLO, PCM1, PCNX1, PCNX2, PCSK1N, PCYOX1, PDE1C, PDE4B, PDIA6,
PEAK1, PEG10, PGM2L1, PGRMC2, PICALM, PIGM, PIGN, PIK3CA, PITPNC1, PKM, PLCL1, PLEKHA5, PLOD2, POLG2, POLR2L, PON3, PPFIBP1, PPIB, PPM1E, PPM1G, PRAG1, PRICKLE1, PRKAA2, PRKCB, PRKCSH,
PRKD1, PRKD2, PRKN, PRSS23, PSD3, PTBP3, PTEN, PTGS2, RAB11FIP1, RAB31, RAB3B, RAB3IP, RABGAP1, RABGAP1L, RACK1, RAD51B, RALGAPA1, RALGAPA2, RANBP17, RB1CC1, RBM20, RDX, RERE, RESF1, RGS7,
RHOBTB1, RIMS2, RND3, RNF157, RNF24, RNF43, ROBO1, ROCK2, RORA, RPL13A, RPL15, RPL18, RPL27, RPL28, RPL37, RPL7A, RPL8, RPLP0, RPLP2, RPS16, RPS17, RPS18, RPS2, RPS5, RPS6,
RPS6KC1, RRBP1, RSRC1, RSU1, RTN3, RTN4, SAMD12, SAMD4A, SARAF, SATB2, SBF2, SBNO1, SCN9A, SDK1, SDK2, SEL1L, SEMA3A, SEMA3C, SEPTIN11, SERPINE2, SEZ6L2, SFMBT2, SFRP1, SFTPA2, SH3PXD2B,
SIPA1L1, SLC27A2, SLC2A13, SLC2A3, SLC35D4, SLC8A1, SLMAP, SMAD2, SMURF2, SMYD3, SOCS4, SOX4, SPATA17, SPRED2, SPTLC2, SRRM3, SSBP2, SSBP3, SSR1, ST6GALNAC3, STAT3, STAU1, STC1, STK4, STOX2,
STRBP, STT3B, STXBP5, SYAP1, SYN3, SYNE2, SYNJ2, SYNJ2BP, SYT1, SYTL2, TAC4, TANC1, TANC2, TANK, TAOK3, TASP1, TBC1D16, TCF7L2, TESC, TFPI2, TGFB1, TGFBR2, TGOLN2, TIAM1, TIMP2,
TIPARP, TJP1, TLN2, TMBIM6, TMCO1, TMEFF2, TMEM178B, TMEM245, TMEM41B, TMTC2, TMTC3, TNFSF15, TNRC6B, TNRC6C, TOM1L2, TOMM70, TPR, TRAPPC9, TSPAN5, TTC3, TTL, TXNIP, UACA, UBE2E2, UBE2H,
UBE2O, UGGT1, UGGT2, ULK4, UNC13A, UNC5D, USP54, USP9X, VCAN, VCL, VKORC1L1, VMP1, VPS13C, VWA8, WDPCP, WDR25, WDR26, WDR70, XPR1, YWHAB, ZFP36L1, ZHX3, ZMAT4, ZMYND8, ZNF367

Down-regulated or lower (499):
AKR1B10, WWTR1, ARFGEF2, HSP90AA1, ELMO1, NFX1, TMEM156, ESYT2, DENND5B, CD99L2, BAZ2B, KPNB1, KIFC3, MAST2, TP53, KIF20B, WDFY3, THSD7A, CCT4, FLNB, AKAP1, AKR1C3, CARMIL1, ENOSF1, BIRC6,
BID, BPTF, AKR1C1, NCOA6, UNK, THRAP3, BCAS3, FTL, MGA, TCF25, KNTC1, FILIP1, PROSER3, KIF11, HECTD1, ATAD5, ZFHX3, CNTN1, NSD2, CAMK2D, NCOA3, TEAD1, DSTN, KRT18, PTBP1,
KYNU, CHD3, SLC7A7, HDGF, TCF12, NHSL1, NAA25, GPC6, BRIP1, TNFRSF1A, MPHOSPH9, MYADM, CNOT10, CUL3, TBC1D8, MCM4, NCOA2, RNF19A, IMMT, RPRD2, PA2G4, LITAF, YWHAQ, ALMS1, PLCXD3,
VCP, PCDH9, CHD9, IKBKB, EP300, TSKU, C5, CCND3, UBTF, ATXN10, CUEDC1, METTL16, EIF4G2, AVL9, GTF2I, SREBF1, ANXA8L1, IGF2BP3, MUSK, SLC3A2, LRP6, ANXA2, ADAMTS10, PLCH1, SUCLG2,
NOP58, GULP1, ZNF618, PRC1, ST6GAL2, PRPF38B, MCM3AP, SETBP1, AVEN, TK1, MYO19, ACACA, RFX7, HGD, MYO18A, LATS1, PHACTR4, RBPMS, LPP, ELF3, XPO1, FARS2, TPX2, HILPDA, ELF2,
TBC1D22A, DNAJC5, SCAF8, LIMD1, BAZ1B, CTPS1, ATP2A2, EEIG1, PRKCA, ULK2, DIS3L2, TLK1, KANSL1, NFIA, KIF13A, PTPN9, TBCA, B4GALT4, ANXA4, NAMPT, GOLPH3L, ARRB1, EPB41L1, GOSR1, ERCC6L2,
KDM3B, TNPO3, ARID1B, CHD8, NRF1, TPI1, HP1BP3, SKA2, GPD2, TTLL6, ANXA13, JUP, MUC5AC, OSGIN2, EIF4G3, DHRS3, CENPF, CFH, DRC8, PLEC, CTBP2, MTCL2, FGA, UBA2, MTUS1,
SRSF4, TXNRD1, ZNF609, CDCA2, IGFBP4, PHPT1, ABCC3, PDXK, DDX17, TCOF1, PLEKHA6, FAF2, DCAKD, RBM39, PCGF5, FOXK2, RAB10, MAP7, MYEOV, COL5A2, GRAMD1A, HNRNPL, ENO1, SLC41A2, MAP4,
RBM6, MAP3K20, CYB5B, SETD2, TACC2, PUS7, SRRM2, CD44, CCDC91, ASH1L, SCD, CA12, LGR4, PTGR1, HMMR, TM4SF20, SQSTM1, BMPR1B, ASAP1, GNAQ, PDE4D, LDHA, PRR11, RHPN2, KLHL22,
NT5C2, PPP1R9A, CEACAM6, ACLY, PLCB4, ANP32A, MYO5C, CNTNAP3B, LARP4, GPR135, CREBBP, STIL, HECW1, ATXN1, RBM23, PHLPP1, GEN1, KIF21A, MYO10, ALDH1A1, DTL, SPPL2A, ZNF532, CLIP1, NFIB,
MLPH, CACNA1D, FGB, ZNF638, RPL39, LRP5, BICC1, RNASE12, DNAJC11, CENPP, MISP, POLR2A, SREBF2, DOCK10, MYOF, GMDS, ALDH3B1, INTS7, NEDD4, STAG2, DNAJC7, MPRIP, LASP1, EPS8, GCNT2,
DENND1A, CIP2A, ARHGAP24, FLNA, ATE1, ANLN, PTP4A1, OPA3, NSD1, SLC45A4, YEATS2, MGST1, PIR, LAMB1, GBE1, SLC22A3, AKR1C2, LRP10, RPH3AL, LOC112694756, ARHGAP11B, CDC25C, TBL1X, AHNAK, TOP2A,
RBBP8, CST1, TLK2, CMIP, COX8A, MCU, ASPM, ACSL3, PHGDH, TNS3, PCSK6, MEGF9, ASXL1, CCND1, LGALS12, TMOD3, AGR2, EGLN1, TPM1, PATJ, SLC7A11, WWC1, LDLR, CNNM1, JMJD1C,
PDE8A, KIF18B, ASPH, GAPDH, ZNF148, NCOR1, NOSTRIN, ZFR, TUBA1B, PRR12, ZNF652, IGSF11, OPHN1, PLP2, PRPF3, CPPED1, ARSL, PBRM1, SLA2, DAPK1, MKI67, KRT7, VRK2, IQGAP2, RSL1D1,
TMEM87A, SEPTIN9, EPHX1, FGG, ALDH3A2, EEF1D, PFN1, EXOC4, TMSB10, AOPEP, KAT6B, KANK1, SYNCRIP, PAFAH1B1, TM4SF1, GCLC, LMNA, HGSNAT, EFNA5, RIN2, PDE7B, ACTG1, SFXN5, B4GALT5, CDR2,
AP3B1, IRS2, RBL1, ABCC4, GCNT3, DAG1, DSCAM, CDH17, PTMS, ARHGEF28, TLE5, SIPA1L3, MED13, SRC, LPAR1, XPO7, UBL4A, ATXN7L1, EDF1, GPR39, NFAT5, TBC1D5, SLC7A5, POTEF, GPATCH8,
WDHD1, ECPAS, ELOVL6, SLC16A5, LURAP1L, CNTNAP3, FTH1, NUCKS1, IGF2BP1, HNF1A, IARS1, SH3RF2, NEB, CSGALNACT1, ERBIN, CANX, WAC, BRCA1, SFSWAP, ZBTB20, SLC12A2, SNX8, ZFAND3, MORF4L1, FAM193A,
SMIM44, YAP1, CENPK, ABCC2, CHAF1A, ABCC1, TM4SF4, HUWE1, UBAP2L, RSPO3, KRT8, NF1, THSD4, MTHFD1L, TKT, PPP3CA, MAP4K3, MARCHF7, ATAD2, SF3B3, FCGBP, MAPK6, PRKAA1, GLIS3, PTPN12,
RPS7, PRPF8, PDLIM5, ALDH3A1, AP1M2, TUBB, FAM222B, TALDO1, CACNA2D1, PAPPA, RREB1, STK32B, SH3D19, AGFG1, RBFOX3, URI1, GINS1, NUSAP1, SRSF10, RNF213, MUC5B, TFPI, SLC35F3, MSI2, TUBA1C,
SHANK2, PDS5A, DHDDS, PTPRM, KRT81, FADS2, VPS35L, MVP, SIK3, RARRES1, CP, S100A4, FANCI, RAB22A, KNL1, KHDC4, CSE1L, UTP20, TET3, BCAS1, TMEM135, GNE, PCDHB16, ACER3
